Gene list: Gata2 Progesterone Undergoing Decidualization GSE145671 1
Species: Homo sapiens
Database: Enrichr library RNAseq Automatic GEO Signatures Human
Study: GSE145671
Set type: genes differentially expressed between conditions of a GEO RNA-seq study

Up-regulated or higher (250):
ABCA6, ABHD5, ABI3BP, ABLIM3, AD000091.3, ADAMTS1, ADAMTS15, ADAMTS5, ADAMTS9, ADARB1, ADCY1, ADGRL3, ADISSP, ADRA2C, AGFG2, AHCY, ALOX5AP, ANG, ANGPT2, ANKS1A, ANTXR2, AP2B1, ARHGAP20, ARHGEF26, ASL,
ATOH8, B3GALT5, BMAL1, BRF2, BTD, BTG1, C11orf96, C1orf21, C2orf72, CBLB, CD151, CD68, CD83, CDC42SE2, CDKN1C, CERS6, CFD, CHCHD7, CHST11, CHST2, CHST7, CITED2, CMIP, CNR1, COL28A1,
CORIN, CPM, CSPG4P11, CTSL, CXXC4, DEPP1, DERL1, DIAPH2, DKK1, DNAAF9, DTNA, DUSP1, ECM2, EEF2K, EFEMP1, EFHD1, ELL2, ENPP1, EOGT, EPS8, ERRFI1, EXOSC7, FBXO32, FBXO42, FERMT2,
FHL1, FKBP5, FOXO1, FZD4, GAB2, GALNT15, GBE1, GCNT1, GFPT2, GINM1, GLA, GLB1L2, GLCCI1, GPR137B, GPX3, GREB1, GREB1L, HIF3A, HLX, HMOX1, HNMT, HSPA2, HTR1B, ID4, IGF1,
IGHV3-74, IKZF2, INPP5K, INSRR, IPPK, IQCK, IRF4, IRS1, IRS2, ITPKC, JADE3, JAK2, JOSD2, KCNK6, KCTD7, KIF13A, KLF6, KLHL25, KLHL38, LEFTY2, LMO3, LOC100421166, LRIG1, LRPAP1, MAOA,
MAOB, MAP1LC3A, MAP3K1, MAP3K5, MCC, MFGE8, MFSD6, MIOS, MME, MTR, MXRA7, MYO16, NAV1, NBL1, NCDN, NDP, NFE2L1, NFIL3, NID1, NID2, NPR3, NPTX1, OGN, OLFML2B, OMD,
OSBPL5, OSGIN2, OTULINL, P2RY14, P4HA3, PALMD, PAPLN, PARM1, PBXIP1, PDE1A, PDGFRL, PDK4, PENK, PGD, PHF2, PID1, PISD, PLIN2, PLPP3, PNPLA2, PPM1H, PPP1R14A, PPP1R21, PRDM8, PRL,
PSD3, PTGER2, PTPN18, PWWP3B, PXYLP1, RAB31, RADX, RASD1, RASL10B, RASL11A, RBP1, REPS1, RNASE4, RNF152, ROR2, RP11-162P23.2, RP11-182J1.14, RP4-756H11.5, RP5-850E9.3, RPN1, RTL10, SAMHD1, SAT1, SCPEP1, SDC2,
SERTM2, SESN1, SESTD1, SIK2, SIMC1, SLC22A23, SLC26A6, SLC43A2, SLC44A2, SLC45A1, SLC7A8, SMIM3, SNCA, SORBS1, SPARCL1, SPTSSA, ST6GALNAC2, STARD8, STK26, STXBP1, SUCO, SUN2, SYTL4, TCEAL3, TCF7L2,
TCTA, TFPI, TIMP3, TMEM37, TMTC1, TNFRSF1B, TP53INP2, TPST1, TRIM35, TRIM9, TRPC6, TSC22D3, TSKU, TSPAN31, TUT7, UBE2Q2P16, WIPI1, YIF1B, YPEL2, ZBTB16, ZDHHC3, ZDHHC7, ZFP92, ZHX3, ZNF438

Down-regulated or lower (250):
RP11-420L9.2 HAUS7 EPDR1 COL27A1 RGL1 IVNS1ABP PGAP4 RP11-219A15.1 FAM171B NEK6 TYW5 DPF3 PPFIA4 SAMD12 PELI1 SCN8A SDC4 TRPA1 HIC1 FLNC PTPN4 THY1 TNNT2 USP53 MMP16
B3GALNT1 MXRA5 ITIH3 YOD1 DUSP6 PPP1R3C SYTL2 HHAT SLC16A7 NHS NT5E SFRP4 PIK3R3 CADM4 MEGF6 PCNX2 MRPL42 FMN2 GLS ARHGEF2 COL19A1 GDF10 PLAAT4 TMEM158 ZFP36L2
KCND3 CADPS2 NFE2L3 FAM43A NCAM2 ASB2 CABLES1 RNF150 ZBED3 SH3RF2 DNAJC25-GNG10 IL17RD TLK1 RXFP4 RP11-343C2.9 SLC38A1 ADGRB2 CD200 SACS CNST GOLGA7 DKK2 DACT3 PRAG1 HECTD2
ISM1 PLK2 ASAH2B CCDC85C ZDHHC17 ODAD2 COL16A1 IL6 NRXN2 ISOC1 PKP4 CHDH RNF11 LCLAT1 RGS3 TCF4 FRY VWA8 RASSF2 ZNF770 PRRX1 FGF9 COL6A3 CNNM2 DOCK2
KRT17 QRSL1 PGAP1 TRIM59 ANO1 RAP2B PMS1 TMEM130 RCAN2 TPBG BIVM KLF12 TMEM47 WWC2 STAC MOB1B TMPO MAST4 CD47 PHACTR2 RASGRF2 PMAIP1 TNC KRT8 AK5
HAS3 KRT18 TRIM22 PREPL ZNG1E SERTAD4 MYO1B EDA2R PPP1CC SELENOI TRIB2 MINDY4 KCNMA1 C4A HYDIN DNM1 MAGI1 SFRP1 PCED1B DPYSL3 SPTLC2 TSPAN18 NMT2 IGFBP5 ARL15
SYDE2 DTWD2 FILIP1L RAPGEF3 VAMP4 NFIB AEBP2 ARHGAP18 MOXD1 RASGRP3 TMEM237 HSPA12A ITGA7 TGFBI GALNT18 TRNT1 STIM2 BDNF VEGFA EVA1A ARHGEF3 DACH1 BBC3 ARSI NHSL2
SDC1 DLL4 NAA16 SSPN BTF3L4 DEK DYRK2 RPS6KA6 MSC EEPD1 EIF1AX WNT2 MYLK PYURF ABL2 AMIGO1 ETV1 SOCS3 HINT3 CCSAP CDCA7 FRMD5 AJUBA HYCC1 SMAD5
PRIM2 FHOD3 ZMAT3 INPP5J IRAG1 SPIN4 ZNF300 SYT16 PRKG1 SH2D5 ARL4C ZZZ3 DES PROM1 DCAF4 INMT RAB3B ANO6 PPFIBP2 WDR36 FJX1 C4orf46 PSIP1 CCDC80 GCNT4
C1orf198 IL34 ZBTB2 RHOJ C21orf91 SYT7 LRRC32 AQP1 SPRED1 TERF1 GBP4 ARL5A RRP12 TENM4 DOCK10 FRMD6 TIFA SIX4 SLC1A7 TBC1D19 EPHA7 SULF1 ASS1 DRAM1 NGF
